CPC009 HA1E 6H-BRD-A11929187-10.0
Homo sapiens, Enrichr library LINCS L1000 Chem Pert

Set type: genes differentially expressed after treatment with a drug or compound
Resource: https://clue.io/

Up-regulated or higher (71):
ABI2, APMAP, ARPC2, ATXN1, BAX, BRD3OS, CAPG, CAPRIN1, CDC14B, CDH3, CEP76, CHRNA5, CMAS, CPD, CTSL, CXCL2, DKFZP434A062, ECPAS, ENDOU, ENPP1, FAM53B, FBXO9, GABPB1, GABRA6, GAPDH,
GCLC, HAVCR1, HLA-DRA, HS3ST3A1, IFI44L, IGFBP1, IL27RA, INF2, ING1, IQCH, ITGA7, KAT8, KBTBD11, KCNK5, KDELR2, KIF18A, KIF22, L1CAM, MOG, MPZL1, NPAS2, NPR2, NPRL3, NR0B1, NR0B2,
P2RY13, PLXNB2, PMS2P5, PPID, PPP1R14B, PTPN13, SEC63, SLC27A3, SOS2, SYNRG, TAF4, TANK, TBC1D1, TCP11L1, TGFB2, TJAP1, TMEM230, UBR7, WASHC3, ZFAND5, ZNF512B

Down-regulated or lower (40):
- PLSCR1 (phospholipid scramblase 1)
- AP3S2 (adaptor related protein complex 3 subunit sigma 2)
- HHEX (hematopoietically expressed homeobox)
- ADAMTS2 (ADAM metallopeptidase with thrombospondin type 1 motif 2)
- ACO2 (aconitase 2)
- ETHE1 (ETHE1 persulfide dioxygenase)
- BLOC1S1 (biogenesis of lysosomal organelles complex 1 subunit 1)
- COL8A1 (collagen type VIII alpha 1 chain)
- HESX1 (HESX homeobox 1)
- CDK19 (cyclin dependent kinase 19)
- ARSD (arylsulfatase D)
- AGL (amylo-alpha-1,6-glucosidase and 4-alpha-glucanotransferase)
- EPCAM (epithelial cell adhesion molecule)
- CLEC7A (C-type lectin domain containing 7A)
- DPYD (dihydropyrimidine dehydrogenase)
- GCAT (glycine C-acetyltransferase)
- AQP9 (aquaporin 9)
- PPP2R3C (protein phosphatase 2 regulatory subunit B''gamma)
- CIB2 (calcium and integrin binding family member 2)
- FMO2 (flavin containing dimethylaniline monoxygenase 2)
- ATXN7L1 (ataxin 7 like 1)
- CCDC81 (coiled-coil domain containing 81)
- EIF5A (eukaryotic translation initiation factor 5A)
- API5 (apoptosis inhibitor 5)
- EEF1D (eukaryotic translation elongation factor 1 delta)
- DNAJC22 (DnaJ heat shock protein family (Hsp40) member C22)
- TP53BP1 (tumor protein p53 binding protein 1)
- CLN3 (CLN3 lysosomal/endosomal transmembrane protein, battenin)
- CALM1 (calmodulin 1)
- BLNK (B cell linker)
- AIMP2 (aminoacyl tRNA synthetase complex interacting multifunctional protein 2)
- TBC1D31 (TBC1 domain family member 31)
- RB1 (RB transcriptional corepressor 1)
- DHRS2 (dehydrogenase/reductase 2)
- CLDN7 (claudin 7)
- ANK2 (ankyrin 2)
- PSMC6 (proteasome 26S subunit, ATPase 6)
- SIRT5 (sirtuin 5)
- BCL7A (BAF chromatin remodeling complex subunit BCL7A)
- FPGS (folylpolyglutamate synthase)
